Compound: emetine
Species: Homo sapiens
Database: DSigDB
Evidence: expression signature from Connectivity Map microarrays

Down in HL60 cells (435):
ABCC4, ABCD3, ACLY, ACTB, ACTL6A, ACVR2B, ADAMTS1, ADGRA3, ADM, AGPAT5, AIDA, AKAP1, ALCAM, ALDH5A1, ANKRD36B, ANXA2, API5, ARB2A, ASB13, ASNS, ATAD2, ATP13A3, ATP2A2, B3GNT2, BCAT1,
BCL11A, BCL2, BICD2, BLOC1S5-TXNDC5, BMPR1A, BNIP3, BNIP3L, C1orf216, CAD, CADM1, CALU, CAMKK2, CAMSAP1, CANX, CBX5, CBX6, CCND2, CCNE1, CCNE2, CCZ1B, CD300A, CD302, CD44, CD46, CDC25A,
CDK2, CDV3, CEL, CENPI, CEP152, CERK, CHAC1, CHST12, CLIC4, COCH, COPA, COX20, CREBZF, CSNK1E, CTH, CTPS1, CTSG, CUL3, CYB5A, CYBRD1, CYP51A1, DARS2, DCAF16, DCUN1D4, DDX3X,
DEAF1, DEGS1, DERL1, DGCR8, DHCR24, DHFR, DISC1, DLG1, DNAJB1, DPH3P1, DPY19L1, DPY19L2P2, DSCC1, EIF2S3, EIF3M, EIF4A1, EIF5A, ELOVL5, ENO2, ENTPD1-AS1, ENTR1, EP400, EPRS1, ERG28, ERO1A,
EXOC5, FAM20B, FASN, FAT1, FBXO16, FECH, FEN1, FKBP4, FN1, FUT4, G3BP2, GATA2, GCN1, GCSH, GEMIN4, GET1, GGH, GLUD2, GLUL, GPD1L, GPR22, GPR63, GRB10, GUSBP3, GUSBP9,
H2AZ2, HAT1, HEATR1, HEG1, HELLS, HGF, HILPDA, HK2, HLTF, HMGA2, HMGCR, HMGCS1, HNRNPA0, HNRNPA1, HNRNPAB, HNRNPL, HNRNPR, HPCAL1, HSP90AB1, HSP90B1, HSPA13, HSPA8, IARS2, ICMT, IDH1,
IDH2, IDI1, IGF1R, ILF3, IMPA2, INHBE, INSIG1, INSIG2, IPO5, IPO7, ISOC1, ITGA4, ITGB1, JPT2, KANK2, KBTBD11, KCNAB2, KCTD12, KIAA0485, KIAA0930, KIF21B, KLHL23, LAMP1, LAPTM4B, LARP1,
LDLR, LINC00342, LIPA, LMAN1, LOC100653061, LOC101060363, LONRF1, LPCAT4, LPGAT1, LRP8, LRRD1, LSS, LY75, LY75-CD302, LYST, MACIR, MAN1A2, MAN1C1, MAPK1, MARCHF6, MARS1, MAT2A, MCAM, MCM3AP-AS1, MCM4,
ME2, MEX3D, MFHAS1, MGAT5, MIR1306, MLEC, MMD, MPHOSPH9, MSH2, MSH6, MSMO1, MTCL2, MTHFD2, MYC, NAP1L1, NCS1, NETO2, NFATC2IP, NFATC3, NOP16, NSD2, NT5DC2, NTAQ1, NUDT21, NUP210,
NXT2, OAT, OPA1, ORM1, ORM2, OXCT1, PABPC4, PALB2, PANK3, PARP1, PAXIP1, PBK, PBX3, PCLAF, PCYOX1, PCYOX1L, PDCD2, PDIA6, PDK3, PDXK, PGRMC1, PGRMC2, PHGDH, PHOSPHO2-KLHL23, PIEZO1,
PKD1P1, PKP4, PLOD2, PLXNA1, POGK, POLQ, POLR1G, POLR3G, PON2, PPAT, PPIA, PPIB, PRDM13, PRDX4, PRELID3B, PRG2, PRKCA, PRKD3, PRKDC, PRKX, PRKY, PRPS2, PRTN3, PSAT1, PTPN11,
QKI, RAB4A, RACK1, RAD54L, RAN, RBBP4, RBBP8, RBM12, RCN2, RGS16, RHOBTB3, RHOF, RNF144A, RNF44, RNGTT, RPA1, RPL10, RPL17, RPL17-C18orf32, RPL23, RPL28, RPL31, RPL37A, RPS6KA2, RRAGD,
RRM1, RRM2, RRP1B, RUFY3, SACS, SBNO1, SC5D, SCAMP1, SCD, SCML1, SEC61A1, SEL1L, SEPHS1, SET, SETP4, SFMBT1, SFXN1, SHLD2, SIGMAR1, SKP2, SLBP, SLC16A1, SLC19A1, SLC1A5, SLC25A32,
SLC25A6, SLC27A2, SLC29A1, SLC2A14, SLC2A3, SLC38A1, SLC38A2, SLC39A14, SLC39A6, SLC39A8, SLC43A3, SLC4A7, SLC5A3, SLC6A8, SLC7A1, SLC7A5, SMC5, SMCO4, SND1-IT1, SNHG3, SNORA21, SNORA48, SNORA67, SNORA70, SNORA73A,
SNORD10, SNORD14C, SNORD14D, SNORD58A, SNORD58B, SNORD58C, SNORD95, SNORD96A, SNTB1, SORL1, SOX4, SPHAR, SPP1, SQLE, SRSF1, SS18L1, STC2, STMN1, STX2, SUN1, SUPT16H, SYNCRIP, SYNE3, SYPL1, TAF4B,
TAF9B, TAP2, TBC1D30, TCF3, TCFL5, TFDP1, TFRC, TLCD3A, TMED2, TMEM106C, TMEM109, TMEM158, TMEM97, TMX1, TNF, TNFAIP1, TOMM20, TRAM1, TRIM14, TSEN2, TSN, TSNAX-DISC1, TSPAN3, TTC3, TTC3P1,
TUBB, TUBB6, TWNK, TXNDC5, UAP1, UBE2G2, UBE2I, UBE2J1, UBE4B, UBL4A, UBTF, URB2, URI1, USP46, USP7, UTP25, UXS1, VAMP3, VCAN, VDAC1, VEGFA, VKORC1, VLDLR, VPS13A, VPS37A,
VSIG4, WARS1, WRN, WT1-AS, XRCC2, YBX3, ZBTB44, ZC3HAV1, ZNF141, ZNF395

Up in HL60 cells (849):
WHR1, ZBTB10, PHLDA1, CDC37L1, SMG7, EGR2, ZNF35, ZNF322, RNF114, FCMR, SLC2A6, LY6G5C, ABRAXAS2, VPS33B, FNBP4, ID2B, MORC3, ARL4A, ATG101, IL1B, C2CD3, IRF1, SIK3, ZNF518A, SETD2,
PPP1R15A, HCCS, CSF1R, CASC3, MOSPD1, HIVEP1, H2AC19, UVRAG, SNN, PANK4, VILL, BTN2A2, SNORA18, GIMAP1-GIMAP5, YTHDC2, LRRC8B, RERE, CX3CR1, IER3, NCOA2, SLC30A1, KYNU, AMY1C, RBM4, STK16,
RNF111, AMY2B, BTN2A1, IKBKE, ARMH3, DACH1, KLF10, KIAA0513, GCC2, TRAF3IP2, AMY1A, C1QTNF3, BRAP, H2BC4, DSE, NCOA1, BAZ2B, SFT2D3, LCP2, CREM, N4BP1, ZNF408, ZNF304, MCTP2, OSBPL11,
H4C11, SCYL3, ZNF226, TECPR2, ZNF134, HRH1, C10orf88, PPCS, TACO1, H1-10, ARID5B, KPNA5, IL1A, ZNF230, MAFF, CD101, SATB1, CREBBP, IL19, TAF1D, MYOF, HERC6, CYTH4, ZNF222, SLC15A3,
CCR1, ICAM2, H2AC12, NFAT5, GBP2, TNFAIP3, H2AC4, BDNF, BRF2, ST3GAL6, ALKBH1, ZMYM5, GORASP1, RBM23, GON4L, ZNF410, GEM, LINS1, THBS4, AP3S2, KIN, TRIT1, PPFIBP2, RBM5, TTI2,
KIAA0753, IL1RN, HLX, PPP2R5C, PML, YES1, DUSP4, H3C10, ARPIN-AP3S2, NFKBIE, NUFIP1, C3, SASH3, YJU2B, FMO5, TNFSF12-TNFSF13, TFE3, CXCR2, ICAM1, VRK3, VNN1, ZNF350, ACOT8, PCGF1, TRAF3IP3,
H1-4, SEC23IP, MIR1304, SRBD1, IER5, JUNB, NAT1, SFPQ, PDSS2, PIP5K1B, LAX1, NME6, CRYBB2P1, H4C4, ZNF223, THADA, LRCH3, JARID2, TRIP11, PPIG, TXNL4B, HSPBAP1, INPP4B, CDKN2A, TRAFD1,
ZNF24, BCL6, GABARAPL3, BIN3, BTG2, SEC14L1, TRIM38, HLA-E, FCGR1CP, EAPP, SLFN12, PAOX, IL6ST, LPAR1, BRD8, DDB2, APPBP2, KLHL20, ZNF200, GOSR1, STAP1, LOC100630923, SYNJ1, SSBP2, VPS8,
ZNF804A, IGSF6, H4C12, RASSF1, HUS1, GPR18, LOC100129924, IPCEF1, IL16, PLCL2, AP5S1, POMZP3, DUSP6, SP140L, MAP7, THBS1, GPN2, DAPP1, ZNF10, NSFL1C, C21orf91, FCGR2A, ZNF446, RELB, ANKRD49,
HMGCL, RHOH, DOK2, PCF11, IFFO1, SUPT6H, PLA2G4A, AVIL, CLEC2B, MX2, ZNF217, CMAHP, ZNF571, AFG2B, ARL4C, SMG9, BRD4, DHX29, EXOSC7, ETS2, PSEN1, ZBTB40, PDE4D, WWP2, RRN3,
BNIP1, IFIH1, CASP10, LPAR2, SNORA1, TBL2, C1orf50, SMG8, AKAP17A, RGL1, CENPC, ARIH1, CYP1B1, SNX11, ZSCAN9, PILRA, WDR33, MAP4K3, PLGLB2, IL2RG, PRKRIP1, VAMP4, FBXL5, CNOT4, MINDY1,
ATF3, MRPS31, MED27, KRT10, CEP162, FCAR, TUT7, JAK2, RIT1, NR4A2, THUMPD2, GMIP, CRYBB2, LLGL2, RNF146, AMY2A, DENND4A, SLA, ASB8, COG4, TRMO, CGRRF1, TREX1, HS1BP3, MBNL2,
POLB, G0S2, RIN2, ZHX2, TBC1D19, NECAP2, H3C4, PTX3, LOC728392, MCL1, WDR91, FAM13B, FADD, SMIM7, ZNF8, H3C3, HOXA1, FOS, DET1, CRTC3, PRDM10, BANP, MR1, PER1, COQ10B,
H4C2, KMO, GPATCH2, CD83, CTSK, SERPINI2, TRAPPC2, PRKAB1, CBLB, CSNK1D, ELF1, GPATCH1, H4C16, GOSR2, OGA, KDM2A, USP3, IRAG2, STX11, SLC35E3, ZNF184, ZXDC, TRIM68, THEMIS2, ATP9B,
EHD1, TP53BP1, KIF18A, PAN2, ANKRD55, ZNF609, TIPARP, H2BC5, MYO5C, ZNF227, KMT5B, H3C7, TANK, NR1H3, DXO, SH3BP5, MRPL46, H1-2, RNF25, TUFT1, TREM1, CD55, ARHGAP26, FAM149B1, SH3TC1,
AREG, SLC9A8, JUN, RBM48, H3C12, LSG1, TMEM62, ATG2B, SESN1, H2BC7, FOSL2, RBM14-RBM4, CSTF1, MIR4738, PIGG, PAFAH1B1, EPB41L3, PCLO, SHOC2, ZMYM6, STX6, SYNRG, DNAH17, SNAPC1, IL10RA,
ZNF302, JUP, DOCK4, BCL2A1, ZNF606, RSF1, H4C1, H2AC7, FCGR1BP, H4C14, PTGS2, H4C15, ERCC4, ZNF419, PPP3CC, PMAIP1, GPR65, TFEC, IGLC1, ZBTB17, ZC3H7A, ZSCAN31, CCL20, AHR, ZP3,
PLAUR, GADD45B, UBAP1, KANSL1L, TNFSF9, PEX13, NFKBIA, H4C9, KLF2, CDK17, BCL3, TRIB1, TP53BP2, TRAF6, C1QTNF3-AMACR, KHDRBS1, FARS2, DZIP3, H2AC17, RNASE6, HROB, ZNF671, MTF2, TNFSF10, XPA,
ZFYVE16, ZNF394, REL, CDKN2AIP, SIRT1, RPP38, TRIM27, PIK3IP1, LSM1, NLRP3, H3C6, ATG2A, EGR3, NINJ1, COL9A3, TLR6, RAB9A, AMY1B, H2BC8, METTL22, BET1, ZNF473, MINDY3, MTMR3, NSUN3,
ERCC6, RGS2, OSM, IL24, NCOA3, TNKS2, ID2, MAP3K8, HMG20A, STX1A, TRPS1, MRFAP1L1, RNF40, SETD4, CASP9, CDA, MANBA, H2AC8, AMACR, CBLL1, TGFBR3, PEX7, SERPINB2, MNAT1, ARHGAP25,
TRAPPC13, TRIM5, H3C8, RAB8B, RSRC2, MYD88, ARID3B, CACNA2D3, INTS6, BAG3, ZSCAN16, SLC22A4, TK2, ZRSR2, SLC38A6, FKBP15, SCAF8, USP47, CXCR3, TRIM33, TMEM260, MAD2L1BP, CPT1B, LPXN, PPM1D,
PTPN22, MTERF4, H2BC12, SIRT6, BBS10, DNAJC16, PHIP, FAM13A, PPCDC, FES, ZNF280D, MTMR6, TRIM23, DCP1A, DUSP1, ZNF688, GIMAP5, H2AC11, PPIF, SUSD6, STK17B, JMJD6, STK38L, GABARAPL1, MRPS18A,
RIGI, H2AC15, NCALD, SIGLEC7, ZNF14, AKAP13, IRF2, ATP10D, AVL9, SPG11, LILRA2, HOXA9, ZNF592, CD244, ADGRE2, FTH1, FLOT1, ORC5, ORAI3, SLC4A1AP, ZBTB48, PHF20L1, GIMAP6, ZNF211, H3-3A,
CHKB-CPT1B, TAF1A, TRIM22, ATAD2B, AOAH, KLF4, SIPA1L1, MIR196B, CFLAR, GIN1, FCGR1A, NINJ2, RAB11FIP1, HAL, PTPRO, DDX52, ANGEL2, SAT1, SRD5A1, YY1AP1, H2AC16, ZKSCAN4, GADD45A, RBM19, THSD1,
BCLAF1, RHOG, PGS1, H2BC6, FMO4, THAP10, AMPD3, HCFC2, WDR26, KDM6A, DNAJB4, METTL25B, LRP5L, LIN37, PHACTR1, SGK1, HIF1A, TARP, RRN3P2, H2BC10, PDE4B, ZNF79, GGNBP2, RHOB, TRMT1L,
TNFSF13, MED18, MAP3K14, SUPT20H, UIMC1, ZNF175, ZKSCAN5, GIT2, H4C8, GOLPH3L, DOP1A, RNF13, GABRA4, FCHO1, CEP135, IFT74, SPRY1, KRCC1, CYLD, CCNL1, TLK2, MARCHF7, CEP63, AFTPH, IER2,
VEZF1, NFYC, ARID4B, PIPOX, ERAL1, MYNN, LDAH, GLIPR1, HBP1, NFE2L2, RGPD6, H2AC6, FPR1, ZSCAN26, LINC00339, PLGLB1, FOSB, ARHGEF3, TRGC2, IL12B, TLR7, TSC22D3, H4C13, H2AC13, RRN3P1,
CIRSR, PHF21A, NR4A3, CHIC2, CHD9, MARCKS, MRPS31P5, NR4A1, STAM2, ABCA1, TERF2, GAS7, ZNF267, ZFP36, DUSP2, TAPBPL, ATF7IP, KLF6, RGPD4, CASP1, HBEGF, RETREG3, FYB1, SETDB1, STX18,
SNORA8, POLR3F, ARFGAP2, GPATCH8, RIC8B, ZSCAN12, TIGAR, ZNF329, SAMSN1, H2BC21, H2BC9, PGGT1B, BBS1, HPS5, SPECC1L-ADORA2A, MAU2, TNFSF12, TFIP11, UPF2, TOGARAM1, RGPD5, NAV3, PKIG, CRCP, WDR7,
SNORA32, JMJD1C, SPRY4, SNX19, H4C6, CCL4, TSC22D1, AVPI1, COL15A1, KDM5A, CRNKL1, SNORA40, NLRP1, PLCB4, HOXA10-HOXA9, PRDM1, PLEKHO2, TNFSF14, RGPD8, ENPP2, TLR1, PRKACB, CSF2RB, LAMP5, MEF2C,
AURKA, ARK2N, FAM53C, IP6K1, ZNF165, DPF2, B9D2, POLM, PLGLA, ZNF432, TRIM21, PEF1, MTF1, PRKD2, ISG20, H3C11, H4C5, TPRA1, ACTG1P4, NEMF, TNFAIP6, CCDC88A, NRBF2, THAP3, ADAM8,
H1-3, SEC62, KDM6B, GPR183, H2BC12L, ZNF281, LILRB2, DUSP10, PIBF1, PANK2, PEX12, TMEM242, RIN3, CLN5, DZANK1, RAB20, GALC, HCAR3, TXNIP, ING3, PLSCR1, HIVEP2, RUBCN, CSF2RA, KDM5B,
RPRD2, USP15, FILIP1L, MRM3, CLASRP, PSPC1, ARID4A, GNG11, H3-3B, H4C3, TMEM156, HOXA5, SNORD5, SIDT1, ADORA2A, RRP8, ADAMTS5, GOLGB1, COIL, MAP2K3, CD86, H2AC18, PPP1R16B, ITGAM, PTBP2,
CBX4, FBXW4, RBM47, ZNF212, BIRC3, EP300, KANSL2, MTERF1, ZNF274, EXOC1, BBS4, LOC100996792, KCNMB3, H3C1, CD84, ZNF16, CBY1, H3C2, RGPD3, APOLD1, LYN, ATF7IP2, DCAF17, CCT6B

Down in MCF7 cells (244):
ABCD3, ADCY9, ADGRA3, AGAP1, AGPAT5, AHSA1, AMIGO2, APAF1, ARB2A, ARPC5, ATP2A2, B3GNT2, BICD2, BNIP3L, C1GALT1C1, C1orf216, CA12, CA2, CALM1, CALM2, CALM3, CALU, CAMKK2, CAMSAP1, CBX5,
CBX6, CCNA2, CCNE1, CCNE2, CCNG1, CD44, CD9, CDC50A, CDK19, CELSR2, CENPA, CFDP1, CHPF2, COX20, CREBZF, CRIPT, CROT, CRTAP, CUL3, CXCL12, DDX3X, DERL1, DESI2, DIP2C, DIPK1A,
DKK1, DLG1, DNAJA1, DNAJB1, DNAJB6, DPYSL2, DUT, EFCAB14, EGR3, EIF1AX, EIF2AK2, EIF4A1, EIF4EBP2, ELK3, ENDOD1, ERMP1, FAM20B, FAM3C, FAS, FHL1, FOXN3, FUT9, FZD5, G3BP2, GET1,
GJA1, GORASP2, GPR137B, H2AZ2, HECA, HELLS, HERPUD1, HMGCS1, HNRNPA0, HNRNPA1, HSPA13, HSPA1A, HSPA1B, HSPA2, HSPA8, ICMT, IGF2R, INSIG1, INSR, ITGB1, KDELR3, LAMP2, LBR, LGR4, LIPA,
LPCAT1, LRP8, MAN1A2, MARCHF6, MARCKS, MAT2A, MCAM, MCM3AP-AS1, MED21, MEGF9, MEX3D, MGAT5, MICAL2, MKRN1, MLEC, MPPED2, MTCL2, NETO2, NMU, NRCAM, OPN3, PANK3, PAPSS2, PCGF3, PDCD2,
PDIA6, PDK3, PDLIM1, PDXK, PDZD8, PGRMC2, PHF20, PHTF1, PLEKHB2, POLQ, PRKACB, PRKX, PRKY, PRSS23, PTP4A2, RAB22A, RAB40B, RAB4A, RAB5B, RACK1, RASA1, RC3H2, RHOBTB3, RHOQ, RIMS3,
RMND5A, RNF11, RNF38, RPL10, RPL17, RPL17-C18orf32, RPL23, RPL31, RPL37A, RTN4, SACS, SAR1A, SBNO1, SCD, SDHC, SEL1L, SERINC5, SESN1, SH3BGRL, SKP2, SLC16A1, SLC35F6, SLC38A1, SLC38A2, SLC39A6,
SLC39A8, SLC5A3, SLC6A14, SLC7A1, SLC7A11, SLC9A2, SLK, SNHG3, SNN, SNORA21, SNORA48, SNORA67, SNORA70, SNORA73A, SNORD10, SNORD14C, SNORD14D, SNORD58A, SNORD58B, SNORD58C, SNORD95, SNORD96A, SNX10, SPCS3, SPHAR,
SQLE, STAM, SUB1, SUPT16H, SYPL1, TACSTD2, TAF1D, TBC1D16, TFDP1, TFRC, THAP12, TIAM1, TMED10, TMED5, TMEM123, TMEM135, TMEM164, TMEM230, TMEM243, TOMM20, TRAM1, TSPAN6, TUBB, UBE4B, UBL3,
UGCG, UGT1A1, UGT1A10, UGT1A3, UGT1A4, UGT1A5, UGT1A6, UGT1A7, UGT1A8, UGT1A9, UNKL, URI1, USP46, USP7, VAMP3, ZC3HAV1, ZMAT3, ZNF124, ZNF32

Up in MCF7 cells (637):
AARSD1, ABCA11P, ABCA5, ABTB2, ADM, ADPRM, AFG2B, AGAP10P, AGAP11, AGAP4, AGAP5, AGAP6, AGAP7P, AGAP9, AHI1, AKAP17A, AKAP8, AKAP8L, AKIP1, ALKBH1, AMOTL2, ANKRD26, AP5Z1, APBA3, ARID3B,
ARID4A, ARK2N, ATAD2B, ATF3, ATF4, ATF7IP, ATP9B, ATXN2, ATXN7, AVPI1, BATF, BAZ2B, BBS1, BCL3, BCOR, BHLHE40, BHLHE41, BIK, BIRC3, BLZF1, BMAL1, BMS1P1, BMS1P4, BRAP, BRD2,
BRF2, BRPF1, BTN2A1, BTN2A2, C10orf88, C1orf50, C2CD2L, C2CD3, C2orf42, CASP9, CBX4, CCDC170, CCN2, CCNL1, CCP110, CD83, CDK10, CDKN2AIP, CEBPD, CEP135, CEP192, CEP290, CHKB-CPT1B, CHTOP, CISH,
CLASRP, CLBA1, CLCN6, CLK1, CLK3, CLK4, CNKSR1, CNOT4, CPT1B, CROCCP2, CRYBB2, CRYBB2P1, CSF1, CSPP1, CYLD, CYP1A1, CYP1B1, CYP2B6, CYP2B7P, DAPK3, DBP, DCAF17, DDIT3, DDIT4, DDX31,
DHRS2, DLX2, DNAJB2, DNAJC6, DNMBP, DPP8, DPY19L2P2, DRC4, DUSP1, DUSP10, DUSP4, DUSP6, DUSP8, DYNC2I1, E4F1, EDNRA, EDRF1, EFNA1, EFNA3, EGR1, EIF4A2, ELF3, ENC1, ENO3, ENOSF1,
EP300, EPHA2, EPHB3, ERF, ERV9-1, ESRP2, ETS2, EXOSC7, FAM13B, FAM193A, FAM193B, FBXL5, FBXL6, FBXO38, FERRY3, FGD6, FNBP4, FOS, FOXO1, FRMD4B, FSTL3, FUT1, GABBR1, GADD45A, GADD45B,
GADD45G, GATA6, GCFC2, GGA3, GGNBP2, GIN1, GMEB2, GOLGA1, GON4L, GOSR1, GPATCH1, GPATCH2, GPATCH8, GPRC5C, GSE1, GTF2B, GUSBP15, GUSBP3, GUSBP9, H1-0, H1-2, H1-3, H2AC11, H2AC12, H2AC13,
H2AC14, H2AC15, H2AC16, H2AC17, H2AC18, H2AC19, H2AC25, H2AC4, H2AC6, H2AC7, H2AC8, H2AJ, H2BC10, H2BC11, H2BC12, H2BC12L, H2BC17, H2BC21, H2BC4, H2BC5, H2BC6, H2BC7, H2BC8, H2BC9, H3C1,
H3C10, H3C11, H3C12, H3C2, H3C3, H3C4, H3C6, H3C7, H3C8, H4C1, H4C11, H4C12, H4C13, H4C14, H4C15, H4C16, H4C2, H4C3, H4C4, H4C5, H4C6, H4C8, H4C9, HECTD4, HES1,
HINFP, HIVEP1, HIVEP2, HOXC13, HOXC6, HROB, HUS1, ICAM1, ID1, ID2, ID2B, ID3, ID4, IER2, IER5, IFNGR1, IFT88, IKBKE, IL32, IL6, IL6ST, ING3, INTS6, IQCE, IRF1,
IRF7, IRF9, ITGAM, ITPKC, JADE1, JMJD6, JUN, JUNB, KANSL2, KCNMB3, KDM6A, KDM6B, KIAA0753, KLF10, KLF6, KLHL20, KLHL26, KMO, KRCC1, LDAH, LGALS8, LIMK2, LIN37, LIN7B, LINC00623,
LINC00921, LINS1, LMCD1, LOC100129924, LOC100630923, LOC100996724, LOC100996761, LOC101060181, LOC101060321, LOC101060389, LOC101060581, LOC101060596, LOC101060604, LPXN, LRP5L, LSG1, LTB, MAFB, MAFF, MAP3K14, MARCHF7, MAU2, MCF2L, MCL1, MEIS1,
METTL18, METTL22, METTL25B, MICALL2, MIR1248, MIR1304, MIR637, MMD, MOK, MRPS31P5, MSH5, MSH5-SAPCD1, MT1F, MT1H, MT1HL1, MT1X, MT2A, MTERF4, MYNN, NAA16, NBPF1, NCALD, NEDD9, NEK1, NEMF,
NFAT5, NFKB2, NFKBIA, NFKBIE, NGLY1, NKTR, NKX3-1, NR1D1, NR1H3, NR3C1, NR4A1, NR4A3, NUAK1, NUAK2, NVL, OFD1, OGA, OPTN, OVOL2, PAN2, PANK2, PANK4, PATZ1, PCF11, PCGF1,
PCLO, PCNX2, PDE4DIP, PDLIM2, PER1, PER2, PFDN4, PGS1, PHF21A, PHKG2, PHLDA1, PIBF1, PIEZO1, PIGA, PIK3R3, PILRB, PLA2G4C, PLAU, PLEKHA5, PLEKHF2, PLEKHG3, PLGLA, PLGLB1, PLGLB2, PLPP3,
PNRC1, POFUT2, POLG, POLG2, POLI, PPM1D, PPP1R13B, PPP1R15A, PPP3CC, PPP4R3A, PRKAB1, PRKRIP1, PRPF3, PRPF39, PRR3, PSMB9, PSPC1, PTBP2, PTCD2, PTCH1, PTGES3L, PTGES3L-AARSD1, RAB20, RABGGTB, RAD52,
RANBP17, RASSF1, RBM48, RBM4B, RBM5, RCOR3, REL, RELB, RGPD3, RGPD4, RGPD5, RGPD6, RGPD8, RHBDF1, RIBC2, RIGI, RIOK3, RIPK1, RIPK4, RIPOR1, RLF, RND1, RNF111, RNF113A, RNF25,
RNFT1, RPP38, RPRD2, RRP8, RSRC2, S100A8, SAMD4A, SAPCD1, SAT1, SCAF8, SCAPER, SCYL3, SDHAF1, SEC61A2, SEMA3B, SERPINB9, SERTAD2, SERTAD3, SETD4, SETDB1, SFPQ, SH3TC1, SHB, SHPK, SIDT1,
SIK1, SIK3, SIRT1, SIRT4, SLC11A2, SLC12A7, SLC16A6, SLC22A4, SLC2A6, SLC30A1, SLC7A5P1, SLC7A5P2, SLC9A8, SMA4, SMAD6, SMG7, SMIM7, SMURF1, SNAPC1, SNAPC4, SNCAIP, SNHG17, SNHG32, SNORA1, SNORA18,
SNORA32, SNORA4, SNORA40, SNORA63, SNORA8, SNORA81, SNORD2, SNORD45A, SNORD45B, SNORD45C, SNORD5, SOCS1, SOCS2, SOX4, SOX9, SP140L, SP2, SPAG1, SPATA2L, SPG11, SPRY4, SRBD1, SRCAP, STRN3, STX1A,
STYK1, SYNGR3, SYNJ1, TAF1C, TAF1D, TAP1, TBC1D3, TBC1D31, TBC1D3C, TBC1D3F, TBC1D3H, TBC1D3P1-DHX40P1, TCF7L2, TENT5C, TERF2, TEX14, TFAP2A, TFAP2C, TGFA, THADA, THAP1, THRA, THSD1, THUMPD2, TICAM1,
TIPARP, TLK2, TMEM131L, TMEM260, TMF1, TMOD1, TNF, TNFAIP2, TNFAIP3, TNS3, TOE1, TOGARAM1, TPRA1, TRA2B, TRAF2, TRAPPC14, TRIT1, TRMU, TRPC1, TRPV1, TSC22D1, TSTD2, TUBG2, TUBGCP5, TUFT1,
TUT7, TXNIP, TXNL4B, TYW1, UBAP1, UBD, UIMC1, USP15, USP25, USP36, UTP3, UVRAG, VAMP4, VCPKMT, VEZF1, VIPR1, VPS11, VPS33B, VWA8, WBP4, WDR5B, WDR73, YJU2B, YY1AP1, ZBTB1,
ZBTB48, ZC3H7A, ZCCHC8, ZDHHC11, ZDHHC11B, ZFP36, ZKSCAN4, ZMYM2, ZMYM5, ZNF10, ZNF134, ZNF137P, ZNF14, ZNF140, ZNF16, ZNF184, ZNF20, ZNF200, ZNF211, ZNF212, ZNF227, ZNF23, ZNF26, ZNF263, ZNF268,
ZNF274, ZNF276, ZNF280D, ZNF282, ZNF324, ZNF329, ZNF335, ZNF34, ZNF350, ZNF394, ZNF408, ZNF419, ZNF430, ZNF44, ZNF45, ZNF451, ZNF467, ZNF544, ZNF557, ZNF571, ZNF586, ZNF592, ZNF606, ZNF625-ZNF20, ZNF654,
ZNF750, ZNF764, ZNF783, ZNF79, ZNF8, ZNF839, ZNF85, ZRSR2, ZSCAN32, ZSCAN9, ZXDC, ZZEF1

Down in PC3 cells (260):
ABCD3, ADAMTS1, ADRA1D, AGAP1, AGPAT5, AIDA, AK2, AKAP5, ALCAM, AMMECR1, ANKRD36B, ANOS1, APAF1, ARB2A, ARHGAP19, ARHGDIA, ARHGEF10, ARPP19, ATG16L1, ATP2A2, AZGP1, B4GALT5, BCL7A, BICD2, BMPR1A,
BNIP3L, CALM1, CALM2, CALM3, CALR, CALU, CAMK2N1, CAMKK2, CAMSAP1, CANT1, CBFB, CBX5, CCNE1, CCNE2, CD302, CD46, CDC50A, CDK19, CENPB, CERK, CERS6, CHPF2, CLIC4, CMTM6, CUL3,
CUX1, DCP2, DDX3X, DDX52, DERL1, DESI2, DIPK1A, DMP1, DNAJA1, DNAJB1, EDEM1, EIF1AX, EIF2AK2, EIF4A1, ENTPD1-AS1, EPB41L1, EVI5, F2R, FAM114A1, FAM168B, FAM20B, FAM3C, FASN, FBXW2, FKBP1A,
FLT3LG, FST, FSTL1, FZD4, FZD8, GBX2, GET1, GFOD1, GPR161, GPR4, GRM8, GRSF1, GTF2H2B, H2AZ2, HACD2, HDAC4, HDLBP, HECA, HELLS, HIPK2, HMGA2, HNRNPA0, HNRNPA1, HSPA1A, HSPA1B,
HSPA8, IL37, INSIG1, INSR, IQSEC1, ITGA2, ITGA6, KIAA0232, KIF5B, KLHL23, KLHL27, KRAS, LAMP2, LARP1, LBR, LDLR, LEMD3, LHX2, LIMD1, LINC01963, LMNB1, LOC101060363, LOC202181, LPCAT1, LPGAT1,
LRP8, LRRC37A2, LSM12, LSS, LY75-CD302, MACIR, MAGT1, MAN1A2, MAT2A, MAZ, MCAM, MCM3AP-AS1, MEGF9, MGAT5, MLEC, MMP1, MTCL2, MTDH, NACA2, NACC2, NETO2, NIPAL3, OPA1, PANK3, PAPSS2,
PCGF3, PDXK, PDZD8, PHOSPHO2-KLHL23, PHTF2, PLAGL1, PLEKHB2, PPIA, PPM1F, PRKAR2A, PRKCA, PRKX, PRKY, PRMT2, PRP4K, PSD3, PTGER3, RAB22A, RAB4A, RACK1, RAP2A, RASSF2, RBM8A, RNASEH1, RPL10,
RPL37A, RUFY2, SACS, SBNO1, SCD, SEL1L, SERINC5, SF1, SIRPA, SKP2, SLC11A1, SLC23A2, SLC35D1, SLC35E3, SLC38A1, SLC38A2, SLC39A6, SLC5A3, SLC6A8, SLC7A1, SLC7A11, SNHG14, SNHG3, SNN, SNORA48,
SNORA67, SNORA70, SNORA73A, SNORD10, SNORD107, SNORD115-13, SNORD115-26, SNORD115-7, SNORD116-28, SNORD14C, SNORD14D, SNORD95, SNORD96A, SNRK, SNRPN, SNTB2, SNX6, SOWAHC, SOX12, SPAST, SPATS2L, SPCS3, SPHAR, SPTLC2, SSX1,
STAG3L1, STAM, SUN1, SYNCRIP, TAF1D, TBC1D5, TBC1D9, TBL1XR1, TENT4A, TGFB1, TGOLN2, TIA1, TLCD3A, TLN1, TMED5, TNFRSF25, TNPO1, TOMM20, TTC3, TTC3P1, UBE3C, UBL3, UNC119B, URI1, USP22,
USP46, USP7, WNT5A, WWTR1, YWHAE, ZBTB7A, ZC3H7B, ZC3HAV1, ZDHHC18, ZMAT3

Up in PC3 cells (800):
ABCC3 ABHD2 ABRAXAS2 ABTB2 ACACB ACKR3 ACTMAP ADAM8 ADM ADORA2B ADPRM AFG2B AGAP10P AGAP11 AGAP4 AGAP5 AGAP6 AGAP7P AGAP9 AHI1 AHR AKAP8 AKIP1 ALDH3B1 ALDH6A1
ALKBH1 ALOXE3 AMACR AMIGO2 AMOTL2 AMPD3 ANGEL2 ANKRA2 ANKRD12 AOPEP AP3S2 AP5Z1 APBB3 AQP3 ARID4A ARID4B ARID5B ARK2N ARL14 ARL4C ARL4D ARPIN-AP3S2 ASB7 ATAD2B ATF3
ATF4 ATF6B ATXN2 ATXN7 AVPI1 BAIAP2 BAMBI BAZ2B BBS1 BBS10 BCL10 BCL3 BCL6 BCOR BDNF BHLHE40 BHLHE41 BIRC2 BIRC3 BMAL1 BMS1P1 BMS1P4 BNIP1 BORA BRAP
BRD2 BRF2 BTN2A1 BTN2A2 C10orf88 C1orf50 C1QTNF3 C1QTNF3-AMACR C2CD3 C2orf42 CAAP1 CARD10 CASP9 CCDC7 CCN1 CCNG2 CCNL1 CCNT2 CDC37L1 CDC42EP3 CDK17 CDKN1A CDKN2AIP CEBPB CENPC
CEP135 CEP192 CEP63 CEP72 CEP76 CFLAR CHIC2 CHKB-CPT1B CHMP6 CHTOP CIDEC CITED2 CLBA1 CLCN6 CLDN15 CLK1 CLK2 CLK4 CLN5 CNOT4 COIL COL4A6 COL7A1 COQ6 CPA4
CPLANE1 CPT1B CRBN CRISPLD2 CROCCP2 CRYBG1 CSF2 CSGALNACT1 CSNK1D CSTF1 CSTF2T CWC25 CXCL2 CYP1A1 CYP1B1 CYP27B1 CYTH1 DAAM1 DAPK3 DBT DCAF17 DDB2 DDI2 DDIT4 DDX28
DENND2B DENND3 DET1 DHRS2 DHRS3 DHX29 DHX35 DLC1 DLX2 DMBT1 DMTF1 DNAJB2 DNAJC12 DNAJC17 DNMBP DOP1A DST DUSP1 DUSP10 DUSP5 DUSP6 DYRK3 DZANK1 DZIP3 EDN1
EEF1D EEF1E1 EFHC1 EFL1 EFNA1 EGF EGR1 EGR2 ELF1 ELF2 ELF3 ELL EMC9 EML2 ENC1 ENO1 ENOSF1 ERI2 ERV9-1 ETAA1 ETS2 EVC EVI2B EXOSC7 EXT1
EZH1 FAM13B FAM149B1 FAM193A FAM50B FBXL12 FBXL5 FBXO38 FCMR FGD6 FLRT3 FNBP4 FOSL2 FOXO3 FOXO3B FRMD4B GABARAPL1 GABARAPL3 GAD1 GADD45A GADD45B GATA3 GATA6 GCC2 GEM
GIN1 GMEB2 GOLGA1 GON4L GPATCH2 GPATCH3 GPATCH4 GPATCH8 GPR87 GRHL2 GRSF1 GSAP GTF2B H1-0 H1-2 H1-3 H1-6 H2AC11 H2AC12 H2AC13 H2AC14 H2AC15 H2AC16 H2AC17 H2AC18
H2AC19 H2AC25 H2AC4 H2AC6 H2AC7 H2AC8 H2AJ H2BC10 H2BC11 H2BC12 H2BC12L H2BC14 H2BC17 H2BC21 H2BC4 H2BC5 H2BC6 H2BC7 H2BC8 H2BC9 H3C1 H3C10 H3C11 H3C12 H3C2
H3C3 H3C4 H3C6 H3C7 H3C8 H4C1 H4C11 H4C12 H4C13 H4C14 H4C15 H4C16 H4C2 H4C3 H4C4 H4C5 H4C6 H4C8 H4C9 HCFC2 HDAC9 HEATR6 HEG1 HES1 HINFP
HIVEP1 HIVEP2 HJURP HNRNPH3 HOXA1 HOXA10-HOXA9 HOXA5 HOXA9 HRH1 HSPBAP1 ICAM1 ICE2 ID1 ID2 ID3 IER3 IFIT2 IFT38 IGF1R IGF2BP3 IKBKE IL11 IL1B IL23A IL24
IL33R IL6 IL6R ING3 INHBA INPP5A INTS12 INTS6 INTS7 IQCB1 IRF1 IRF9 IRS2 ITK JAG1 JARID2 JUN JUNB KANSL2 KCNJ2 KCNMB3 KDM4C KDM4D KDM6A KHDRBS1
KIAA0753 KLF10 KLF2 KLF4 KLF5 KLF6 KLF7 KLHL20 KLHL26 KLRC1 KLRC2 KMO KRCC1 LCMT2 LIF LIMK2 LINS1 LIPT1 LOC100129924 LOC100506403 LOC100630923 LOC100996724 LOC100996761 LOC100996792 LOC101060181
LOC101060321 LOC101060389 LOC101060581 LOC101060596 LOC101060604 LOC81691 LRIG2 LRP5L LRRC14 LTB LYPD1 LYST MAFF MAK MAP2K3 MAP2K5 MAP3K14 MAP3K9 MARCHF7 MAST4 MCCC1 MCL1 MCM9 MDC1 MED18
MEIS1 METTL25B MIA3 MICALL2 MIOS MIR196B MIR612 MIR637 MKS1 MLYCD MMUT MOCS3 MPPE1 MRPS31P5 MRTFA MSH5 MSH5-SAPCD1 MT1F MT1G MT1H MT1HL1 MT1M MT1X MTO1 MTUS1
MUL1 MYC MYNN NAP1L3 NAV3 NAXD NCALD NEAT1 NEDD4L NEDD9 NEMF NFIL3 NFKBIA NFKBIE NFX1 NKTR NLRX1 NNMT NOCT NOP14-AS1 NPTX1 NR1D1 NR1D2 NR3C1 NSUN3
NUAK1 NUAK2 NUFIP1 NUP42 NVL OARD1 OAZ3 ODR4 OGA OSER1 OVGP1 PAN2 PANK2 PATZ1 PBLD PCLO PDE1C PDE4B PDE4DIP PDGFB PDLIM2 PER1 PEX12 PEX7 PGGT1B
PGK1 PGS1 PHF20L1 PHF21A PHKG2 PHLDA1 PIBF1 PIM1 PIP5K1A PLAU PLEKHA5 PLK2 PLPPR4 PMAIP1 PMCH PNRC1 POLG2 POLI POLR1HASP POLR3C PPCDC PPM1B PPM1D PPP1R15A PRDM4
PRKAB1 PRKRIP1 PRR3 PSPC1 PTBP2 PTCD2 PTCH1 PTGER4 PTHLH PTPRH PTPRN2 PTX3 RAB11FIP1 RAB20 RABGGTB RAD51D RAD52 RANBP17 RASSF1 RBM48 RBM4B RBM5 RCOR3 RECQL5 REL
RELB RGL1 RGS2 RGS4 RGS7 RHBDF1 RHEB RHOB RIC8B RIOK3 RIPK4 RND1 RND3 RNF111 RNF113A RNF146 ROR1 RPAIN RPP38 RPUSD2 RSRC2 RUFY1 RUNDC3B RUNX1 RYBP
SAMSN1 SAPCD1 SART3 SAT1 SAXO6 SCAF8 SCAND2P SCAPER SCG2 SCG5 SCN8A SCYL3 SEMA3C SERPINB1 SERTAD3 SETD4 SETDB1 SFPQ SGK1 SH3BGR SH3BP4 SH3TC1 SHB SHROOM2 SIK3
SIPA1L1 SIRT1 SLC16A6 SLC22A4 SLC22A5 SLC25A14 SLC26A6 SLC30A1 SLC35G2 SLC3A2 SLC7A5P1 SLC7A5P2 SLC9A8 SLX1A-SULT1A3 SLX1B-SULT1A4 SMAD1 SMAD7 SMC4 SMOX SMPDL3A SNAI2 SNAPC1 SNAPC4 SNHG17 SNHG32
SNORD45A SNORD45B SNORD45C SOCS2 SP140L SPATA7 SPG11 SPRED2 SRBD1 SRSF6 ST3GAL5 ST6GALNAC5 ST7 ST7-OT3 ST7L STAMBP STC1 STC2 STK16 STK17B STOML1 STX18 STX1A STYK1 SULT1A1
SULT1A3 SULT1A4 SYNE1 SYNPO SYNRG TACC2 TANC2 TASP1 TBC1D19 TBC1D3 TBC1D31 TBC1D3C TBC1D3F TBC1D3H TBX3 TCAF1 TEFM TFAP2A TFG TGDS TGFB2 TGFBI TGIF1 THADA THAP1
THG1L THRA THSD1 THUMPD2 TIPARP TLK2 TMEM156 TMEM260 TMEM94 TMOD1 TNFAIP3 TOE1 TOGARAM1 TP53 TPRA1 TRA2B TRAF3IP2 TRAF6 TRAPPC11 TRIM16 TRIM2 TRIM38 TRIP4 TRIT1 TRMO
TRMT13 TSC22D1 TSC22D3 TSFM TSTD2 TTC12 TTC17 TTC19 TTC23 TTC28 TTC31 TTC4 TTF1 TUFT1 TUT7 TWF1 TXNIP TXNRD2 UBAP1 UGCG UIMC1 UPP1 USP15 USP21 UTP18
UVRAG VAMP4 VCPKMT VDAC3 VDR VPS33B WBP4 WDR5B WDR73 WHAMMP2 WHAMMP3 WHR1 XPA XPC YJU2B YTHDC1 YY1AP1 ZBED5 ZBTB17 ZBTB24 ZBTB38 ZBTB48 ZCCHC8 ZFP36 ZFX
ZKSCAN3 ZKSCAN4 ZKSCAN5 ZMYM5 ZMYND8 ZNF10 ZNF112 ZNF133 ZNF134 ZNF137P ZNF14 ZNF16 ZNF175 ZNF177 ZNF180 ZNF184 ZNF20 ZNF200 ZNF211 ZNF212 ZNF215 ZNF227 ZNF23 ZNF230 ZNF235
ZNF24 ZNF250 ZNF274 ZNF280D ZNF3 ZNF304 ZNF324 ZNF329 ZNF335 ZNF34 ZNF35 ZNF350 ZNF394 ZNF408 ZNF419 ZNF432 ZNF44 ZNF442 ZNF443 ZNF446 ZNF45 ZNF468 ZNF473 ZNF510 ZNF544
ZNF552 ZNF557 ZNF559-ZNF177 ZNF571 ZNF574 ZNF586 ZNF606 ZNF625-ZNF20 ZNF669 ZNF671 ZNF696 ZNF7 ZNF764 ZNF767P ZNF79 ZNF8 ZNF85 ZNHIT2 ZSCAN12 ZSCAN16 ZSCAN26 ZSCAN31 ZSCAN32 ZSCAN9 ZXDC
